Set: BRD-A45498368_WYE-125132_A375_24_h_10_um
Species: Homo sapiens
Database: Harmonizome dataset LINCS L1000 CMAP Signatures of Differentially Expressed Genes for Small Molecules
Set type: small molecule perturbation
Association: gene-small molecule associations by differential expression of gene following small molecule perturbation
Measurement: gene expression by L1000 assay

Increased expression (93):
- 1060P11.3
- ABCC4 (ATP binding cassette subfamily C member 4 (PEL blood group))
- AGR2 (anterior gradient 2, protein disulphide isomerase family member)
- ALCAM (activated leukocyte cell adhesion molecule)
- ALG13 (ALG13 UDP-N-acetylglucosaminyltransferase subunit)
- ANKRD10 (ankyrin repeat domain 10)
- ASS1 (argininosuccinate synthase 1)
- ATF4 (activating transcription factor 4)
- C7 (complement C7)
- CBLB (Cbl proto-oncogene B)
- CCNB1IP1 (cyclin B1 interacting protein 1)
- CD55 (CD55 molecule (Cromer blood group))
- CDK7 (cyclin dependent kinase 7)
- CEBPB (CCAAT enhancer binding protein beta)
- CHI3L1 (chitinase 3 like 1)
- CSNK2A2 (casein kinase 2 alpha 2)
- CST1 (cystatin SN)
- DDIT3 (DNA damage inducible transcript 3)
- DEPTOR (DEP domain containing MTOR interacting protein)
- DNAJB2 (DnaJ heat shock protein family (Hsp40) member B2)
- EIF3F (eukaryotic translation initiation factor 3 subunit F)
- EIF4B (eukaryotic translation initiation factor 4B)
- FXR1 (FMR1 autosomal homolog 1)
- GAS6 (growth arrest specific 6)
- GATA2 (GATA binding protein 2)
- GDF15 (growth differentiation factor 15)
- GSE1 (Gse1 coiled-coil protein)
- GTPBP8 (GTP binding protein 8)
- H1-2 (H1.2 linker histone, cluster member)
- H2AC25 (H2A clustered histone 25)
- H2AC6 (H2A clustered histone 6)
- H2BC12 (H2B clustered histone 12)
- H2BC12L (H2B clustered histone 12 like)
- HERC6 (HECT and RLD domain containing E3 ubiquitin protein ligase family member 6)
- HSPD1 (heat shock protein family D (Hsp60) member 1)
- ICAM1 (intercellular adhesion molecule 1)
- IGBP1 (immunoglobulin binding protein 1)
- IPO7 (importin 7)
- ITPR3 (inositol 1,4,5-trisphosphate receptor type 3)
- KDELR3 (KDEL endoplasmic reticulum protein retention receptor 3)
- KLHL24 (kelch like family member 24)
- LETMD1 (LETM1 domain containing 1)
- LGR5 (leucine rich repeat containing G protein-coupled receptor 5)
- LY75 (lymphocyte antigen 75)
- MAFF (MAF bZIP transcription factor F)
- MAGEA3 (MAGE family member A3)
- MAGEA6 (MAGE family member A6)
- MTA1 (metastasis associated 1)
- MXI1 (MAX interactor 1, dimerization protein)
- MYC (MYC proto-oncogene, bHLH transcription factor)
- N4BP2L1 (NEDD4 binding protein 2 like 1)
- N4BP2L2 (NEDD4 binding protein 2 like 2)
- NEAT1 (nuclear paraspeckle assembly transcript 1)
- NEB (nebulin)
- NOP53 (NOP53 ribosome biogenesis factor)
- NPC1 (NPC intracellular cholesterol transporter 1)
- NPDC1 (neural proliferation, differentiation and control 1)
- NUPR1 (nuclear protein 1, transcriptional regulator)
- OFD1 (OFD1 centriole and centriolar satellite protein)
- OGT (O-linked N-acetylglucosamine (GlcNAc) transferase)
- PDE4DIP (phosphodiesterase 4D interacting protein)
- PEX11A (peroxisomal biogenesis factor 11 alpha)
- PKD1P1 (polycystin 1, transient receptor potential channel interacting pseudogene 1)
- PLA2G2A (phospholipase A2 group IIA)
- PTPN2 (protein tyrosine phosphatase non-receptor type 2)
- RAP1GAP (RAP1 GTPase activating protein)
- RARRES1 (retinoic acid receptor responder 1)
- RBKS (ribokinase)
- RND3 (Rho family GTPase 3)
- RNMT (RNA guanine-7 methyltransferase)
- RPL22 (ribosomal protein L22)
- RPL31 (ribosomal protein L31)
- RSL1D1 (ribosomal L1 domain containing 1)
- SEC22B (SEC22 homolog B, vesicle trafficking protein)
- SLC25A36 (solute carrier family 25 member 36)
- SLC39A14 (solute carrier family 39 member 14)
- SLC7A1 (solute carrier family 7 member 1)
- SNHG32 (small nucleolar RNA host gene 32)
- SNX6 (sorting nexin 6)
- SQSTM1 (sequestosome 1)
- STX1A (syntaxin 1A)
- SULT1C2 (sulfotransferase family 1C member 2)
- TAF1D (TATA-box binding protein associated factor, RNA polymerase I subunit D)
- TNNC1 (troponin C1, slow skeletal and cardiac type)
- TOMM20 (translocase of outer mitochondrial membrane 20)
- TPBG (trophoblast glycoprotein)
- TSPAN4 (tetraspanin 4)
- TSPAN8 (tetraspanin 8)
- TTC3 (tetratricopeptide repeat domain 3)
- UTP14A (UTP14A small subunit processome component)
- XIST (X inactive specific transcript)
- ZNF589 (zinc finger protein 589)
- ZNF83 (zinc finger protein 83)

Decreased expression (127):
IGFBP2, HLA-DRA, MYBL2, KRT6A, GALNT14, SLC47A1, MARCKSL1, CLCA4, CCND3, FABP5, ERBB3, RBX1, ARHGDIB, SYNM, RIN2, TIMP3, PLAT, PFKFB3, CCNE2, LTF, CSTA, ACTN1, EHD3, CA2, MYH10,
CCNF, CRABP2, CA12, SPARC, FGFBP1, TMPO, COL4A1, SPINK5, RRM2, DEFB1, SFN, NETO2, MMP2, COL4A2, LMO2, GINS2, FXYD3, CD9, SELENOT, ECM1, PHLDA1, MCM10, CXCL14, ASF1B, TIAM1,
NUSAP1, PXMP2, HEY1, TLR4, TGFA, AREG, CCNA2, CSRP2, SNRNP25, CD74, CEMIP2, S100A9, TMX4, MELK, FABP4, S100B, TIMM8B, LAPTM5, CADM1, PTN, SNRK, GNG11, KRT5, MEGF9, TNFRSF21,
NID1, EMP2, CTSZ, ACAT2, LUM, ARL4C, COL4A5, JAG1, PEG10, NREP, KRT13, COL15A1, ESR1, NTRK2, VSNL1, PRR15L, ALDOC, WFDC2, GINS1, IGFBP3, S100A8, SPRR3, PELI1, FEZ1, TACSTD2,
TGFBR2, APOBEC3B, KRT14, ZFP36L1, TFAP2C, ANP32E, CIT, LMNB1, RGCC, SPRR1A, ZWINT, FEN1, CDK1, THBS1, RFC5, KRT6B, CDC6, PLP1, HES1, PTPRZ1, POSTN, SNN, S100A4, NES, GMFG,
CDC25A, SPRR1B
